Set: Elimusertib hydrochloride_SHP-77
Species: Homo sapiens
Database: Harmonizome dataset Tahoe Therapeutics Tahoe 100M Perturbation Atlas
Description: Elimusertib hydrochloride perturbation in SHP-77 cell line (Tahoe Therapeutics)
Set type: drug perturbation
Association: gene-drug perturbation associations by differential expression of gene following drug perturbation
Measurement: gene expression by RNA-seq

Increased expression (100):
RNF213 PLOD2 HSP90AB1 EIF2AK2 HSP90AA1 STAT1 IRS2 ADAR RALYL INHBA MAP7 CHGB FAT1 NFIB PABPC1 HNRNPA1 CNKSR3 BNIP3L PARP14 DYNC1H1 SPTBN1 SLC7A2 HUWE1 CANX MX2
EEF2 VEGFA MYH9 WWOX RUNX1T1 NR3C1 TOX FOXP2 MBNL2 BACE2 CHST11 HYOU1 KDM5C UNC13B OAS3 HNRNPU HSP90B1 RIGI RPL4 SMAD9 GRAMD4 P4HB AGAP1 HIVEP2 SIK2
CAMTA1 B2M ITPR2 SP100 BCL11A NPM1 KTN1 SPTAN1 ATP1B1 NEDD4L CRACD SCFD1 PCSK2 TTC3 XBP1 TSHZ2 DST HELZ2 IGFBP2 XRCC5 RPS8 RPS4X NFE2L1 KDM2A TMEM178B
YWHAZ TRIO CABIN1 RSAD2 ADGRV1 GNPDA1 BRD2 FOXN3 MACF1 LDHA MAP3K5 RPL7 ZFHX3 MACROD2 CNTNAP2 VPS13B RPL3 CDH12 MED13L CALR PTGES3 OS9 PPARGC1A LRPPRC PNPT1

Decreased expression (100):
- NRG1 (neuregulin 1)
- NALF1 (NALCN channel auxiliary factor 1)
- CACNA1D (calcium voltage-gated channel subunit alpha1 D)
- TENM1 (teneurin transmembrane protein 1)
- ADARB2 (adenosine deaminase RNA specific B2 (inactive))
- GRIK1 (glutamate ionotropic receptor kainate type subunit 1)
- GPC6 (glypican 6)
- EGR1 (early growth response 1)
- STC1 (stanniocalcin 1)
- RORA (RAR related orphan receptor A)
- PTCHD4 (patched domain containing 4)
- VGF (VGF nerve growth factor inducible)
- PDE10A (phosphodiesterase 10A)
- CALCA (calcitonin related polypeptide alpha)
- AP1S3 (adaptor related protein complex 1 subunit sigma 3)
- MCL1 (MCL1 apoptosis regulator, BCL2 family member)
- EFNA5 (ephrin A5)
- MCTP1 (multiple C2 and transmembrane domain containing 1)
- PDE4B (phosphodiesterase 4B)
- SNTG1 (syntrophin gamma 1)
- RIT2 (Ras like without CAAX 2)
- KIF26B (kinesin family member 26B)
- DOCK5 (dedicator of cytokinesis 5)
- ADGRL2 (adhesion G protein-coupled receptor L2)
- PITPNC1 (phosphatidylinositol transfer protein cytoplasmic 1)
- RIMS2 (regulating synaptic membrane exocytosis 2)
- RERE (arginine-glutamic acid dipeptide repeats)
- NDRG1 (N-myc downstream regulated 1)
- ASIC2 (acid sensing ion channel subunit 2)
- COL22A1 (collagen type XXII alpha 1 chain)
- ARHGAP26 (Rho GTPase activating protein 26)
- TUSC3 (tumor suppressor candidate 3)
- SLC35F4 (solute carrier family 35 member F4)
- G2E3 (G2/M-phase specific E3 ubiquitin protein ligase)
- NAV2 (neuron navigator 2)
- FGF14 (fibroblast growth factor 14)
- ZC3H12B (zinc finger CCCH-type containing 12B)
- TOP2A (DNA topoisomerase II alpha)
- MAP1B (microtubule associated protein 1B)
- DTNA (dystrobrevin alpha)
- PSD3 (pleckstrin and Sec7 domain containing 3)
- MIS18BP1 (MIS18 binding protein 1)
- LSAMP (limbic system associated membrane protein)
- CADM1 (cell adhesion molecule 1)
- ACTG1 (actin gamma 1)
- CACNA1A (calcium voltage-gated channel subunit alpha1 A)
- STXBP5L (syntaxin binding protein 5L)
- ESRRG (estrogen related receptor gamma)
- CCDC88A (coiled-coil and HOOK domain protein 88A)
- SGIP1 (SH3GL interacting endocytic adaptor 1)
- SGO2 (shugoshin 2)
- ZBTB20 (zinc finger and BTB domain containing 20)
- POTEF (POTE ankyrin domain family member F)
- PHLDA1 (pleckstrin homology like domain family A member 1)
- RTN4 (reticulon 4)
- ZBTB7C (zinc finger and BTB domain containing 7C)
- CENPF (centromere protein F)
- MKI67 (marker of proliferation Ki-67)
- SPRED2 (sprouty related EVH1 domain containing 2)
- GPCPD1 (glycerophosphocholine phosphodiesterase 1)
- SMC4 (structural maintenance of chromosomes 4)
- SYT1 (synaptotagmin 1)
- PFN1 (profilin 1)
- IGFBP5 (insulin like growth factor binding protein 5)
- ANKRD36C (ankyrin repeat domain 36C)
- LIFR (LIF receptor subunit alpha)
- ECT2 (epithelial cell transforming 2)
- ANKRD10 (ankyrin repeat domain 10)
- NUF2 (NUF2 component of NDC80 kinetochore complex)
- SLCO3A1 (solute carrier organic anion transporter family member 3A1)
- DGKD (diacylglycerol kinase delta)
- NCKAP5 (NCK associated protein 5)
- PACS1 (phosphofurin acidic cluster sorting protein 1)
- NF1 (neurofibromin 1)
- ETV1 (ETS variant transcription factor 1)
- TOP1 (DNA topoisomerase I)
- UQCRB (ubiquinol-cytochrome c reductase binding protein)
- PITPNM2 (phosphatidylinositol transfer protein membrane associated 2)
- RGS17 (regulator of G protein signaling 17)
- MMP26 (matrix metallopeptidase 26)
- SMYD3 (SET and MYND domain containing 3)
- MT2A (metallothionein 2A)
- FANCL (FA complementation group L)
- RPTOR (regulatory associated protein of MTOR complex 1)
- PHF14 (PHD finger protein 14)
- SREK1 (splicing regulatory glutamic acid and lysine rich protein 1)
- RGS7 (regulator of G protein signaling 7)
- DNAH5 (dynein axonemal heavy chain 5)
- GLCCI1 (glucocorticoid induced 1)
- SUPT3H (SPT3 homolog, SAGA and STAGA complex component)
- TUBA1B (tubulin alpha 1b)
- SINHCAF (SIN3-HDAC complex associated factor)
- RAB30 (RAB30, member RAS oncogene family)
- CEP152 (centrosomal protein 152)
- SPRED1 (sprouty related EVH1 domain containing 1)
- TRPS1 (transcriptional repressor GATA binding 1)
- U2SURP (U2 snRNP associated SURP domain containing)
- SLC5A3 (solute carrier family 5 member 3)
- PELI2 (pellino E3 ubiquitin protein ligase family member 2)
- RSRC1 (arginine and serine rich coiled-coil 1)
